Set: Norepinephrine (hydrochloride)_HT-29
Species: Homo sapiens
Database: Harmonizome dataset Tahoe Therapeutics Tahoe 100M Perturbation Atlas
Description: Norepinephrine (hydrochloride) perturbation in HT-29 cell line (Tahoe Therapeutics)
Set type: drug perturbation
Association: gene-drug perturbation associations by differential expression of gene following drug perturbation
Measurement: gene expression by RNA-seq

Increased expression (100):
LMO7, SMAD3, ST3GAL1, ROCK2, FAT1, EZR, PDZD8, BCL2L1, HNRNPA2B1, EXT1, STK24, CTNND1, PABPC1, MBNL1, AKAP13, IGF2BP2, NTN4, NFAT5, PELI1, PITPNC1, WWC1, SLC12A2, PLK2, TJP1, ABTB2,
SPRED2, FOXO1, TCF7L2, LRCH1, JMJD1C, UTRN, YWHAZ, MYH9, PAN3, PICALM, YAP1, XPO1, CTBP2, ASAP2, FLNB, NPM1, USP9X, ANXA11, PSME4, HIVEP2, RHPN2, PCBP2, PTK2, KMT2C, CSNK1A1,
ESYT2, SEPTIN9, UBR5, LGR4, MACF1, ARHGEF12, AFDN, EIF3A, ARHGAP23, PPARG, ITPRID2, TIPARP, PTEN, SPTBN1, LCOR, TJP2, ARHGAP42, TPM3, PUM2, PRR5L, PDLIM5, CUL3, CCNYL1, KDM6A, ECT2,
CLTC, HNRNPA1, LSM14A, BIRC6, SLC2A1, SPAG9, SLTM, OSBPL10, PDE10A, SIK3, HSD17B2, PPFIBP1, PTPN12, AFF1, CHD7, OGA, NAMPT, ADGRG6, SH3KBP1, ACTR3, SGMS2, B4GALT5, TSC22D2, NCKAP1, YTHDC1

Decreased expression (100):
FRY, MYH14, EGR1, FTH1, GAPDH, TMSB10, RPLP1, INTS6, GCNT3, AGAP1, TPT1, PLOD2, RPS6, SLC45A4, NDRG1, AGR2, SNTB1, SCD, RPL35A, RPL34, HSPA5, PTMA, POF1B, RPL13A, GMDS,
ERN1, N4BP2L2, GNGT1, LOC102724023, PRELID2, CD55, FTL, DIAPH2, CCSER1, MAML3, ANXA2, ZMYND8, GOLGB1, MUC5AC, PCED1B, GNAS, ACTG1, RPLP2, MMP7, RPS19, ERO1A, RPS16, FNDC3B, NPC1, LARP1B,
PGK1, TRIB1, EPB41L5, FOXO3, EIF1, HDLBP, RPL31, HSP90B1, RPS13, SAMD12, NAALADL2, ZBTB20, PDE4D, LAMA4, RPS24, PDIA3, KRT20, RNF213, RTN3, ATXN1, SOX4, ACACA, GNPDA1, GFPT1, GARS1,
RPS8, RPL19, ACTN4, KRT19, RPS25, LIMCH1, LOC112694756, SERPINA1, WDR45B, GCC2, VOPP1, P4HA2, INSIG1, DGKH, LYZ, CFAP44, TNFRSF10B, PKM, SNX14, S100A6, NUFIP2, MTHFD1L, JUN, ARHGEF38, TMTC2
